Organism: Homo sapiens
Source: Enrichr library Table Mining of CRISPR Studies
Set type: hits from tables of published CRISPR screens

Genes (25):
LPAR5, HES7, EBF2, TFAP2C, BHLHE40, P2RY1, ONECUT3, FOXF1, PAX2, GPR35, GLIS3, CRB2, ITGB5, LPAR4, IQSEC2, NFATC2, RAPGEF6, GATA5, RUNX3, SRC, TNNC1, LPAR1, EGFR, ITGA9, NEUROG3

Gene set: Crispra vemurafenib resistance hits, PMC5735189 (Table2)
Study: PMC5735189
